CPC006 NCIH2073 6H-tyrphostin ag 1478-56.78
Homo sapiens, Enrichr library LINCS L1000 Chem Pert

Set type: genes differentially expressed after treatment with a drug or compound
Resource: https://clue.io/

Up-regulated or higher (75):
ACTN2, ADAM23, ADCYAP1, ADH5, AGFG2, AKR1C2, APEH, APOC4, AREG, ARF6, ARFIP2, ASAP3, ASGR2, ASRGL1, ATP11B, ATP2C1, BBX, BRCA2, C2CD5, C5, CACNG5, CALM1, CASP10, CAT, CCL25,
CD40, CDC14A, CDHR1, CLCA2, CSHL1, CYP2J2, CYP3A43, DCAF10, DKK3, DMWD, DNAJC6, DNMT3L, DPM2, DPY19L1, EIF3A, EIF6, ELK1, EPOR, ERG, FBXL12, FPGS, FRZB, FSTL1, H3C11, HSD17B11,
KAZN, LGI1, LOC100134713, MPIG6B, NEDD4L, NFIL3, NQO2, NRSN2, NVL, PHKB, POU5F1P4, PRKAG2, PRRC2C, PTGDR, SDHAF3, SNCA, SYNE2, TRIM13, UBQLN2, VWA7, ZNF287, ZNF821, ZNF83, ZNF862, ZNF91

Down-regulated or lower (81):
AASS, ABCG1, ACAA1, ACAD8, ACSBG1, ACTR5, ADRA1A, AMD1, AMDHD2, AP1M2, APMAP, ARF6, ASAH1, AURKA, BAD, BCLAF1, CAPRIN1, CCDC30, CCL5, CDC14B, CDC16, CDK1, CENPC, CNNM3, COCH,
CPD, CREG1, CTSE, DGCR6L, DIDO1, DRAM1, DSP, EIF5A, ELK4, EML3, ENPP1, FAM149B1, FXYD7, HLA-DRA, HLTF, HSPH1, IGF2BP2, IL16, ITCH, JMJD7, KCND3, KCNK15, KDM4B, LHCGR, LINC01565,
LITAF, LMX1B, LPGAT1, LRP3, LRRC15, MACF1, MELK, MPP3, MYCBP2, NR3C1, NRG1, OR7A5, PDLIM4, PGGT1B, PIP4K2A, PRDX6, PRPF18, PUS7L, RAB11FIP2, RAI14, RELB, SH3BP5, TAPBPL, TEAD3, TMEM109,
TMEM161A, TMEM230, TRAM2, TRPM3, XBP1, ZNF586
